NUP58
Homo sapiens, CM4AI KOLF21J CRISPRi Gene Perturbation Atlas, Harmonizome

Up-regulated genes (1000):
USE1 ESPNL PLEKHG7 RPS6KL1 KYNU ZBTB26 ZNF557 F11 ARSH CDSN NOG CLIP3 TAF11L14 SRARP LYZL1 TMA7B CA12 KIF21B CHRNA4 PRSS3 OTC PABPN1L TRPV4 TUBD1 CEP131
TMC2 PEG3 ANKRD49 LCNL1 FGF3 NTN5 FA2H TXLNB PLK2 TNNT2 SLC26A4 OR7G3 MAGEE1 GSX1 AKR1C2 LRRC27 MZB1 SPANXN2 SYCP1 PRUNE2 ADAT3 SPACA5B TBX18 SLC51A TRAF1
SESTD1 MUC17 HLX SYNM CAV2 NRP1 STAC2 OR5B21 OR2T33 RPS6KA4 PKHD1L1 BARX2 FAM186B KCNA3 FRG2C SLX1B HEPN1 CDC25B OR51B5 VN1R2 DPP4 NPY4R DBX1 ZC2HC1B U2AF1L4
CLEC12B SLC38A11 RTL4 TMEM171 RORC ZC3H12A RELT LIX1L LGALS7B ZNF341 NRM OR2D3 RRAD OR52D1 OSCAR CTIF ALDH3B1 RARRES1 GABRB1 CREB5 ZNF671 SLC17A2 TGM7 SDR42E1 ZNF674
CFAP100 DHRS9 CELA3A LEFTY1 PLEK CCDC82 NCMAP HAPLN2 ORM1 SPTA1 GOLGA8H TMEM61 PRSS1 LRRIQ4 CCNI2 GOLGA8O CPNE9 UGT1A1 LAMA4 ASB9 SETD1B DEFB136 ZNF705G KRTAP10-5 DOCK10
SHC4 SPRN MS4A13 MYBL1 ADAM7 ABCF3 PIK3AP1 ANKRD33B SHC2 SOWAHA PLA2G7 N4BP3 EBF4 USP30 LMOD2 DIPK1C B3GALT9 ZNF726 DHFR2 RETREG2 ZNF750 CD160 OPN5 AVP SSC5D
LNX1 GID4 CD274 CCR10 ZNF804A AANAT CRY2 ACSM4 EXO5 AIFM2 ACSM3 UCMA STRA6 CX3CL1 RXRB ZNF526 SCRT2 DENND1C PYDC2 TK2 CRIP2 LEPROTL1 PNPLA7 RGP1 HOXC11
HAUS2 BTLA C2orf42 MSX2 CATSPERT ZNF416 CLEC18A ZBTB22 CCDC172 INS PIRT BTBD19 TOX4 CD8B2 USP50 PRSS57 IFI6 EFHC1 SMR3A LYPD1 ECM2 LRRC53 TMEM198 EPHB2 GCSAML
MEIG1 IGFBP3 ERMAP H3C14 HSD17B6 CSGALNACT2 ZBTB47 HDAC5 SLC6A1 CIB3 GDPD5 KASH5 C1orf162 CRYGC SPANXD GEMIN8 NRXN2 ZP3 BCDIN3D GSTM5 DPH1 CRYBA4 TPSB2 CGB2 OR13F1
MED26 BMP1 CORO1A TTC21A MNDA C7 ZNF490 RAG2 HSPB3 OR10G3 SIAE OR4D6 MAMDC4 NOBOX SAXO6 CD68 HGD MORN3 CERS3 AMELX KBTBD6 CTBS ZNF185 KCNJ9 SIX4
ABCA9 FRK AGPAT3 SPAG8 MOGS CKMT2 IFI27 ACHE DMRTC1B OR7G2 ZNF716 DNASE1L2 CHRD NR4A1 FGFBP2 CFAP184 ATP6V0D2 TMIGD2 RGPD6 CYB5R2 LAIR1 CNTNAP4 CNTD1 C1GALT1C1 FOXN4
DTX3 OR1C1 ARRDC5 SLA2 KIR3DL2 DNAH17 MGAM2 IL1RAPL1 C3orf70 LCN9 DCLK2 RIT2 SCGB2A1 OR52E8 RLN3 FOXR1 VIL1 RASSF7 TM4SF20 MILR1 GTF2IRD2B FZD1 RIPOR3 SLC37A2 COLQ
ZNF879 TMEM151B RBKS HOXA5 TAS2R20 ZNF350 B3GAT1 OR7C1 CPA6 GEMIN7 STUM GZMA FOXD4L5 EPYC INSL5 FAM78A FOXQ1 SLC26A3 TIGIT KIF25 IQCF5 HPGDS FGB APOA1 CRYBA2
MIOX POU2AF1 FAM25G ARMCX4 KCNH1 LMOD3 PRR19 DNAJB5 LMTK3 OR2B2 SFTPC IL32 MYRF CCDC167 TEX14 GCC1 CHST4 WDR97 ABCB5 ACADS COQ4 KLHL17 TSNAXIP1 SLC25A19 CLEC5A
TTK LRRC15 ALX3 DEFB135 THPO CCDC27 ZNF471 MPP4 MT4 PAGE2 DEFB4B CIMIP2C C10orf120 TGFB1I1 C1QTNF2 CBLC CASP8 OXCT1 ITIH1 PLCXD3 AMN BCKDK RIIAD1 FETUB COL21A1
GAGE12C MR1 MFAP3L ACSL6 VSIG10L KRT80 ITGA10 PARP4 PLK5 FZD9 CCN5 ZCCHC13 PRAMEF6 HOPX TEAD3 DUOXA2 SYT10 CXCL6 ZNF239 RCBTB1 CYP4A11 TG HNF4A C16orf78 GCM2
CCDC28B DNAJC5B TRIM77 TNFRSF18 ANO8 DDX60 ZNF77 PROM2 TNNI3K CDKN2C HSD11B2 RAB40C CENPT KRTAP5-7 OAS2 KLHL1 ZNF691 RNF14 GAGE12E TMED6 USP2 SSTR4 USP26 RPTN APOLD1
SLC6A18 ACTG2 YJU2 COX4I2 OR52W1 HOXA3 RGCC DRC3 STAC3 ENPP3 ARHGAP45 SPATA2L TSKU APOM SULT1A4 TSACC CALHM1 SPACA4 ANKRD53 DDX59 KRTAP5-4 CCDC179 LBHD1 FOXI2 WHR1
BRSK2 RGS11 MADD ST7 ABCA5 ACP7 SLC12A3 SLC23A3 DKK3 PRKCD FMO5 CCDC81 CYS1 IL18RAP P2RX5 MEDAG ITGB3 LCN12 NXPH2 PYHIN1 OR5H6 TMEM86A BRINP3 RFPL1 FCGR1A
FABP2 SCGB1D2 WASHC1 DLX4 TIRAP PGS1 IFITM10 ANKRD30A TMEM203 GBE1 FNDC9 SLA RNASE4 GRM8 TMEM276-ZFTRAF1 DEFB103B WARS2 RASSF5 SRSF8 FEM1C OIT3 SLFN13 ANKRD62 TRIM16 TMEM35B
CIBAR2 CROT MAGEA9B TYR C11orf87 SRRM4 IL17F RNFT1 C5orf15 CPHXL LRTM2 CDH26 ERG ALOX5 TRIM51 MOBP OR5T1 SSTR5 GALC SIGLEC6 DHRS3 CLEC12A STAM2 CASKIN2 VMO1
RRAGC LINC02798 C4orf54 DGAT2L6 KAT5 ALKBH2 F8A1 FGF1 ISL2 BOLA2 LCE1F TEK ZNF541 SPTBN4 SSUH2 CBY1 FCER1A TRMT61A ACP4 NTNG2 IL11RA RLIG1 SLC36A3 TRIM31 RSPO1
TBKBP1 SPINK14 LRRC57 SLC22A12 TXNDC16 OR5D3 PDE1B KRT1 RIC8A IFNE CHAT ANKDD1B DOC2B DEFA4 BAK1 PSMB11 TMEM244 IER3 BCL2L15 SYT5 CIMIP3 GPR15LG RTEL1 CCNE2 CYP4X1
FAM181B LCN10 GBA3 OR6K3 C5orf63 LOC124905976 ZNF212 CT47A1 FAM151A SEC22B TNFRSF13C FAM90A5 ZNF174 UBE2D4 CHMP7 ADGRE5 F3 ZNF705A C8G SHISA3 FBXO48 FAM89A TMEM265 CALHM4 MLPH
CRNN TBC1D17 CIMAP3 PBK TMEM25 FAM76B WNT10B SFT2D3 GLIPR1L1 TMEM247 SLC9A2 CRB3 EFNA3 ARAP2 CDK2 KRTAP4-3 FAM43A FXYD2 C1orf50 TEX44 TAFA1 XKR5 ITGA8 SMARCC2 TFAP2B
SOX9 TBX4 CASR MAPT AMER2 RTN1 CPT2 METTL27 SGIP1 FAAP100 MAD1L1 NOTCH2NLC GAGE12F PLIN3 TEX22 CLTRN MS4A4A MAP1LC3A F5 CDH23 NAAA ENDOD1 DRC1 GNA15 DCD
ARL11 RBMXL3 RHPN1 PGR TCP11X2 BTBD6 SULT1B1 PSD2 RIPK2 THEMIS HOXD12 ZXDA FCRL3 PVALEF CHCT1 OVOL3 CHP2 RBP7 GJA5 HOXA2 CTAG2 LIMCH1 CATSPER4 DNAH9 BMP8B
ZNF200 ULK2 IL17B GDF15 RTL5 CCDC88B OR10A6 OR4S2 ANKRD45 FICD PLAAT5 SLC15A3 OR10AD1 ANKRD37 CBLN1 SGCG PPM1K ABCB11 VPS35 GCM1 GREB1L CTRL KCTD19 LYRM2 PABPC1L2A
IGIP DUSP10 DCLRE1A HOXA6 SSX5 DERL3 MMRN2 SCRT1 ALDOA B3GALNT1 ABHD16B SPON2 NLGN2 KCNV1 DEF6 VEGFD RARA ZNF70 NUDT17 CORT ATOSB B3GNT4 SLC25A48 SYNGR4 GJC3
EVX2 PYDC1 SRR CDKN2B DEFB1 SULT1A2 KRTAP10-12 HHEX GJA8 ARHGAP4 CYGB CACNG2 HAX1 FIZ1 HSPB7 GPR135 ALDH3A1 HPX COL4A3 FAM133A BACE2 TSHB KRT6B VSIG4 MGRN1
DEFA6 LRRC4 SCN1A UPK2 H3-5 ACOT4 USP19 IFNA5 ARC ZNF302 IL9 SERPINA1 HCLS1 WFS1 ZBTB6 OR14I1 MELTF PCDHGA5 FAM153A OTOP1 ETDB BPIFA3 CLDN34 PNMA6F KLB
FOXN2 PRUNE1 LGI3 NFE2 OR1L3 FRG2 IL36B SLC2A9 DNAJB9 KLHL2 GRIFIN CACNA1D FRAT1 ERN2 ERV3-1-ZNF117 HPCAL1 GP6 GGT7 PCDHB12 ZNF649 KCTD17 ZNF222 H2AC19 FAM20A GIMD1
H2BC12L OR52N5 SMOC1 ZSCAN29 HOXC12 SMIM40 ELAC1 RCSD1 PCDHGA10 SAG OR5M9 S100P RGS19 JPH2 MAGEC1 CRYAA ASIC3 DNASE2B SCGB3A1 GDF7 ZBTB7B GPIHBP1 MAPK8IP1 OLFML2A CCDC69
SSX3 EPSTI1 BMP4 HAAO SLC2A8 TMEM17 F2RL3 LIN37 VSIG1 TRAIP OR2T12 SLC9C2 OR8J2 GSDMA GALR1 C14orf180 NGEF HSPB9 CFAP97D2 PLCL1 TNP1 MYL7 ADGB WNK4 SLC35G5
KRT17 APOBEC4 DEFB4A DUXB KLHDC7A TIPE3 SYT12 PRSS12 SBDS ZFPM2 PCP4L1 TSPO NBPF8 OR2G3 RPH3AL TLR5 ACTR8 KBTBD11 CC2D1B TNFAIP8L2-SCNM1 NFATC2 PRND EPHA10 DNAH1 RELB
SSU72L4 HCAR3 PC KPLCE OR10AG1 CNP NPIPB15 ZSCAN26 ABHD10 SPATA19 PBX4 PTGER2 GPRIN1 PRR15L IFITM5 FAM186A GAL3ST2 LPXN LGALS9C PALM SFTPA2 GGACT ZNF772 FADS3 TBC1D3G
MKRN3 CA1 TAS2R4 GNB1L NACAD OR4D2 NXPE2 PALMD ZP4 BEST2 TRIML1 ARHGAP40 ZBTB3 DAND5 PPP4R3C PTPN22 GALNT5 APCDD1L SACK1A LRATD1 GIMAP1 CFAP47 DNAH2 AARD FAM50B
IL17A PLIN5 GSG1 TRPM2 EREG ZNF705B LRRC49 RNF148 SSU72L2 TESPA1 TCF19 POM121L2 PRSS50 OSR1 BTNL8 VAMP5 DNAJC14 IGSF23 H2AC15 DFFB MATN1 DEFB118 C12orf42 LGR5 YAF2
MYO7B TAS1R1 IRGC S100Z NIT1 EBF3 FGR MOCS2 FBXO39 PLEKHG4 C21orf140 ZNF503 RASSF9 COL20A1 C1orf202 PRDM1 MAGEA2B EPO H3C10 NR3C2 SCUBE2 ZNHIT2 REEP6 TBL3 FMO1
RNF139 SLC25A44 PRRT4 ASB14 SLC2A2 ENDOU MNS1 PLA2G2F DPRX IFNK HOXC13 SLC9B2 WLS EIF1AD JAG2 GRIN1 AGAP9 CDKL3 ARHGEF35 RTL9 MAEA DYRK3 ITGAM TMEM253 EMX1
